Organism: Homo sapiens
Source: Harmonizome dataset LINCS L1000 CMAP Chemical Perturbation Consensus Signatures
Set type: small molecule perturbation
Association: gene-small molecule associations by differential expression of gene following small molecule perturbation
Measurement: gene expression by L1000 assay

Increased expression (231):
FXYD1, ACHE, ACTN3, MYH8, BLM, MYH3, CTSW, TYROBP, FGFR4, CLTCL1, SENP5, SKP2, ISL1, H1-4, APOC2, REG1A, HTR6, ISG15, SRPK3, MYOG, CENPA, THY1, MYBPC2, IFIT1, ACTA1,
NACAD, XPO4, PDE5A, H1-5, MAP7D3, MYBPH, F10, AGO3, A1CF, ANGPT4, CDC25C, IFI6, PRPF6, AKR7A2, DES, VASH1, RBFOX1, H1-3, PARK7, SERPINF1, ABHD17A, AOAH, WRAP53, SHQ1, PPFIA3,
SULT4A1, UGT2A3, LZTS1, HCRTR2, AUNIP, CHRNA1, H2BC15, LTK, VAMP5, HAAO, PITX3, ACTG2, H2BC3, DDX6, ANKRD2, GFOD1, ACTR5, CCL5, NKG7, TTC38, HCRT, TNNC2, NNAT, PACC1, GDAP1,
CPN2, REG1B, PTTG1, FGF14, CNN1, LAMC3, MYL11, NUBP2, EMILIN1, ZMAT5, SNRNP25, LMAN2L, TERF2IP, ARHGAP28, SGTA, KIF20A, MYOD1, DSCC1, SNAP29, GID8, KCTD2, KEL, ADRB2, CD300C, CDH15,
MAPK11, MED9, CKM, KLHL41, COX7A2L, HOXA4, MYO1F, ABCB9, PDLIM3, SRRD, C1orf105, MICU1, REEP2, ONECUT2, PRR5, GTF2A1, TNNI1, MPHOSPH9, NAT1, SNTG2, NTRK1, BORCS8, SPACA1, CASQ2, RNASEH2A,
TXN2, MYL1, SYP, SIRT4, ABHD10, SYN3, PTTG3P, TRIAP1, SURF2, ENDOD1, SHROOM2, NCAPH2, CAV3, IL1RAPL1, CCNF, CEP104, TAB1, AGPAT1, PRF1, CCNB1, GLT8D2, MAPK8IP2, FKBPL, APOBEC2, SDHAF1,
HOXA6, NRAP, TEX13A, WDR70, KCNQ2, HSD17B6, RTN2, GPR153, ECE2, ATOX1, TMEM35A, REG3A, TNNT2, FCER1G, ATP2A1, PIPOX, HARS1, DPF3, MRPL2, NINJ2, CENPO, PKMYT1, CADM3, TPD52L2, MAP2K3,
NOC2L, ATOH1, BIRC5, B3GAT3, CHST8, TEX14, TRIM36, HEXIM1, VNN1, CACNG1, CORO1B, PPEF1, CUL2, PAX3, LHFPL6, SOX15, TNNT3, SLC8A1, NDUFA9, CHRND, FARS2, CENPE, CA5A, MYL4, FRMPD1,
PRKAB2, ADH6, AKR7A3, RIC8B, C1QTNF1, SIKE1, TMEM158, FOLR3, RAG2, SMPX, SOSTDC1, AAMDC, MYF5, CCDC15, TMEM106C, SAP30L, ZBTB7C, GNLY, SCN2B, GZMH, SLC17A1, TARDBP, CRABP1, APAF1, COX6A1,
H2BC14, PRDM12, CDCA3, ADAMTS8, SLC6A12, PTGDS

Decreased expression (178):
RBM6, HNRNPDL, MYC, NEAT1, ARID5B, KCNK1, METTL25B, ADAMTSL4, RBM47, CLASRP, PHKB, RGL2, IER3, DENND4B, EPOR, CLK2, NKTR, TCF12, SLC30A9, BAZ2B, L3MBTL1, PHC1, PCNX2, SAV1, CD55,
GABBR1, TSC22D3, C1orf56, METTL9, RBM5, PILRB, BHLHE40, DUSP4, FAS, GATAD1, MCL1, SOX4, PLXNB1, IVNS1ABP, PRKDC, ATRX, PLEKHS1, SEMA3C, ABCC1, SCAF11, PKD2, GCNT3, CCNO, TARS1, NOL8,
B4GALNT1, SCAF8, MCM2, SETDB1, RPL10, SLC37A1, SETD5, TSFM, TJP1, SCMH1, FHL2, SRRM2, OSGIN2, CUX1, CASK, MAGEH1, GALNT7, ASPH, CSTB, ZKSCAN7, MECOM, OPN3, DNAJC10, CDK20, TAB2,
STX4, GTPBP2, PLAGL1, MORC4, USP3, BACH1, ETS2, TRIB1, GRAMD2B, KLF6, PER1, PLK3, SMIM14, CEP170B, STK24, EYA2, SPTLC2, ERO1A, LRBA, TSPAN3, CAMK1D, LUC7L2, ITGA10, ADAM17, ARHGEF2,
TCERG1, GNPDA1, PPRC1, LRP12, CDK4, C14orf93, RPS27A, EEF1AKMT3, AP1G2, AHCYL1, HDGFL3, ADGRG1, ALG13, SLC7A11, MAN2C1, SPG11, BBIP1, BRD7, TRAPPC10, VPS13D, ABCG1, IGF1R, SLC9A8, DENND4C, TAOK1,
ZMYND11, SETD4, SLC24A1, ZNF274, SEC63, PODNL1, UIMC1, SPTLC1, VPS13C, ZNF334, MLLT10, MTCL2, DUSP12, TSEN2, ADNP, FOXD1, KIF14, S100A2, SCCPDH, METTL3, PDIA5, LDLR, MAK, TLK1, CCNT2,
RPS27, POLR3E, OR7E14P, IRS1, U2SURP, RUFY2, ARAP3, KHNYN, RPL41, WDR6, MUC1, FZD6, GOLPH3, PDXK, PRDM5, HIF1A, CYREN, NEIL1, TAGLN2, ASXL2, MYO15B, EIF6, NUDT13, BCAR3, ELOVL5,
NT5C2, AKAP17A, NUP210

Gene list: BRD-K07473245
